Silenced gene: CORO1A
Species: Homo sapiens
Database: CM4AI KOLF21J CRISPRi Gene Perturbation Atlas, Harmonizome

Up-regulated genes (177):
ABCG8 ACD ACSBG1 ADRB2 AIFM1 ALOXE3 ALPG APCDD1 APOL1 ASB2 ASB5 ASCL2 ATP10B BBS5 BHLHA15 C16orf54 C1orf105 C22orf42 C2orf80 C3orf70 CACNA1E CAMP CCR6 CD38 CFAP210
CFAP58 CFI CHI3L2 CHRNA10 CIMIP4 CREB3L4 CRX CRYBB3 CRYGB CRYGN CYP27B1 DNAI2 DNAJB13 DRICH1 DUSP10 DYNAP ECEL1 EFCC1 EHD1 ELOVL3 EMILIN3 FAM240A FAM25A FCRL5 FIBIN
GALNTL5 GATA2 GCNT3 GLRA3 GMFG GOLGA8H GPBAR1 GPR179 GPX2 GRAP2 H2BC15 HIPK4 HOXB3 HPX HRCT1 IL17D INSYN2B ITGAM IZUMO1 KCNE3 KCNJ15 KCTD7 KLHL1 KLHL34 LAMB4
LEKR1 LRRC1 LRRC24 LRRC26 LRRC3 LRRC59 LRRC63 LRRC72 LRRIQ4 LRRN4 MAB21L3 MAGEA2B MASP2 MICAL2 MRPS18B MTNR1A MUCL3 MYL10 MYOT MYT1L NLRP6 NMI NOG NOL4 OASL
OLFML3 OR2AG2 OR2B6 OR2D3 OR3A3 OTOP2 PCDHGA2 PGA5 PKD2L1 PLPP4 PPP1R35 PRDM16 PRRT1B PRSS22 PSME3IP1 RAB5A RASL11A RBMX RDX RGCC RIBC2 RIIAD1 RNF39 RPA4 RSPH4A
SAMD15 SAXO6 SDS SELENOI SEMA3G SERPINA11 SFMBT1 SFRP5 SI SIX2 SLC10A6 SLC22A25 SLC31A2 SLC4A1 SLC5A11 SLC5A7 SMIM32 SMLR1 SOWAHB SOX14 SP6 SPINK13 SPINK9 SPMIP10 SPOCD1
SYCP1 SYTL5 TACSTD2 TDRD9 TEX52 TIAM2 TMEM132D TMEM179 TMEM186 TMEM79 TNFRSF14 TNFRSF25 TOGARAM2 TPRX1 TRPM5 TRPM8 TTPA TXNDC8 UGT2A1 UNC93A UTP20 VSTM2A WEE2 WFDC8 XPNPEP1
ZBTB42 ZNF587
